Set: SD-8-005
Species: Homo sapiens
Database: Enrichr library LINCS L1000 Chem Pert Consensus Sigs
Set type: genes differentially expressed after treatment with a drug or compound
Resource: https://maayanlab.cloud/sigcom-lincs/#/Download

Up-regulated or higher (241):
RBM34 KPNA2 TMEM176A PLXNA2 PDGFD SPTSSA UQCRH FGF13 STXBP6 MRPL58 ACAT2 DPP4 TIMM9 TARP MSMB KLK3 MGP CHGA SPINK1 EPS8 TOP2A CENPN CDH11 NAT1 LEPROT
ASPM RCAN2 GSN COMMD8 RDH11 RRAGD C1QTNF3 BABAM1 EIF3H RPL14 NARF CENPE OVGP1 CAMKK2 ELL2 NUP85 SLC25A5 NDUFB1 RPS17 FIS1 GGA3 CPE EED NUBP1 TMEM94
SMS TCTN1 METTL9 CENPF UXT PAQR6 PSMB8 BPIFA1 ZDHHC11 LGALS3 PPP2R5E PTGIS CA12 RUFY2 CHUK COCH FCER2 CLDND1 CCNA2 ESM1 GALNT11 SAR1B IFT25 PLAU DKK1
DCAF7 CLIC4 EPAS1 CALD1 MID1 VDAC3 PSMA3 ABCC4 PCP4 NAT9 MTUS1 ZFHX4 PFDN4 ZNHIT3 MBP TAC1 AMACR SNAP25 HSP90AA1 SNTB1 NEK2 CDKN2A GOLM1 RYBP RASGRP3
TAF15 GPATCH8 OLFML2B CTNNAL1 ADIRF LPAR1 RUFY3 ENPP2 SFRP1 HPGD RAB3B IL6 EFNB2 GTPBP8 HOXC6 ELOVL5 TMEM14B HMGB2 UPK1B PPP2R3C MRPS33 AMZ2 MEIS2 NECTIN3 TGFBR2
MDM2 DST GJA1 IMPDH2 AKT3 BPHL IGBP1 SEC11A TRAPPC2L NCAPD3 IFT20 CCL2 TXNIP RALGDS GBA3 MRPS7 FKBP3 FAM3C ERH SERPINH1 CRYM CAST CCNB2 PEG10 NSA2
EYA2 ANPEP TCF4 TMEM176B LRRFIP1 SASH1 CHMP4A PRL IGFBP5 SLC27A2 HOXB2 IARS2 MELK CD200 SFTPA2 CNN3 SNRK IRX4 TMEM204 PRPF4 COX4I1 SMURF2 UQCRC2 SLC44A4 EIF1AX
SYNJ2BP CCNE2 DEPDC1 STX3 LAMB1 PSMD12 CYP1B1 ARG2 PIH1D1 GNA11 PARM1 NPY LUM NUSAP1 PLA1A RGS5 PNN AP5M1 SERPINF1 ESR1 EVA1B RBMX PTGDS HOXA11 ARMCX1
PCLAF NR2F2 TFPI2 ARPP19 ADGRF5 PSMD10 REN KIF14 WASL LRRN3 SERPINB6 ALDH1A3 ARHGDIB ERG OGDHL UBB ATF5 SKP2 TIMP3 HMGB3 UGCG PLK2 SLIT2 STAG3 PSMB3
HLA-F RGS4 SNCAIP GRIA2 P4HTM NAA15 MAD2L1 EIF3E MSX1 ZBTB18 PEX6 SUMO4 RGCC CNIH1 FRMD4B DDX5

Down-regulated or lower (250):
RAB29 PTGER4 POLR2I MCTP1 CXCL10 GPR65 HBB CD163 TSC22D1 TUBA4A MSL2 ADM TM4SF1 FPR1 SYBU TPD52 MT1M ITGA5 ADA PIK3CB DENND5A S100A8 IDH1 JCHAIN BCL2A1
KCTD14 CPB2 IFI30 CA2 CXCL9 MTMR11 JUNB FLNA CAMK2N1 KYNU CBX4 ADH1B PEG3 CLTB P2RX5 CPS1 SORD CD72 SLCO1B3 RUBCNL KRT19 EIF5A SIK1 NADK SCG5
MX2 GPM6B PSMD2 ACTA1 ERAP1 KDM5D NAMPT PLAC8 HMOX1 TAF10 G0S2 CD69 SLC7A11 RGS1 GPRC5A CCL20 KRT16 S100P SLC38A1 UGDH S100A9 CLEC7A PDZD8 S100A12 ABLIM1
IL7R CD52 NEBL DSP FABP4 WNT5A KIF16B DDX60 CYBB SELL DNAJA3 KRT17 ADIPOQ TRPS1 CXCL1 MT1X TNNT1 FKBP1B CD36 MAGEA3 CYP4F3 LYZ RAB5IF AQP3 SSPN
HK2 UCP2 CREB1 ATP2A3 RNF114 FTH1 POU2AF1 MT1HL1 KANK1 TFPI ARHGEF40 DKK3 TMT1A SLPI FGB SLC7A5 TSC22D3 APMAP CBS FAIM SERPIND1 DUSP2 CKAP4 IL1RN DSTN
KDM5B HMG20B CD14 ZNF232 MAGEA6 PYGB RNASE6 MMP3 TOX SCUBE2 IGFBP1 STK38L SELENBP1 NTRK2 PRSS21 SLC5A6 PARP8 CHI3L1 AMBP PADI2 CDH3 CDKN1A NRCAM GBP1 MCUR1
AZGP1 LTBP1 NLRP2 CYB5R2 ORM1 KRT6A TSPAN13 AQP9 ALB GREM1 SLC39A14 ATF3 P3H2 LCK CXCL8 MT1H PTGER2 FXYD3 NXPE3 TYMP MT1G CRABP1 RHOB FCGR3B APOBEC3A
EIF5 CDC42SE1 ACAA1 RRP8 CLC CHST15 CHI3L2 EIF1AY TGFA DDIT4 ANG PLAAT1 SERPINB5 C5AR1 VPS37B CXADR TALDO1 IRS2 LGR5 PROM1 IRF7 PIK3CD PLCB3 CEBPB IRAK3
ID1 RBP1 PAPSS2 CHPT1 SLC11A1 SRD5A1 LYN FZD5 TCF7 FGG SLC67A1 SCGB2A2 HS2ST1 PRKAR2B NVL MRPS12 RBP4 VNN1 CDKN1B PSAP DNAJC12 NREP MCL1 RND3 RIPK4
SLC38A2 IGF2BP3 COL7A1 NR2F1 PLBD1 BLNK MT1E CD302 ANXA10 MBOAT2 CSTA MARCKSL1 AKR1C2 ACKR3 MT1F CCDC86 TMEM45A EPB41L4B TGFBI AOX1 IFI44L MT2A TLR4 NELL2 CFD
